Screen: Cell-essential genes in OV7
Species: Homo sapiens
Database: BioGRID ORCS
Description: To identify gene hits at an FDR < 0.05, ORCS estimated FDRs for the CERES Avana dataset using customized gold-standard positive and negative sets of genes. The custom positive set included genes essential in at least 90% of cell lines in both the CERES Avana dataset (PMID:29083409) and the 10 lines included in Bertomeu et al. (PMID:29038160). The custom negative set included genes essential in zero cell lines from one of the two datasets and in <=10% of the other dataset.
Cells: OV7 (Ovarian Cancer Cell Line)
Setup: Timecourse, 21 Days
Phenotype: cell proliferation
Library: Avana (CRISPRn, knockout, Cas9)
Format: Pool, negative selection
Genes scored: 17670
Analysis: CERES
Hit criterion: Score.2 (FDR) < 0.05
Study: Meyers RM (2017), PMID 29083409

Hits (1597):
PSMD7, PSMB3, PSMD14, PSMA1, RAN, VPS25, PSMA6, EEF2, PSMA3, COPB1, POLR2L, HNRNPK, SNRPA1, RRM2, GINS2, SMU1, SF3B3, SNRNP200, POLR2A, POLR3A, COPA, INTS11, PSMA5, AARS1, KPNB1,
CDC45, ATP6V1B2, SRSF2, GINS1, CHMP6, POLR2J, SNRPF, ANAPC11, RNGTT, PSMB6, COPB2, PSMA2, COPG1, ANKLE2, RBM22, CCT3, PCNA, WEE1, RPS20, LSM2, PSMB4, SRSF3, SS18L2, SNRPD1, RBM8A,
CDC27, CCNA2, MED11, PRPF8, ATP6V1A, VCP, ETF1, POLE, POLR2E, RPA1, XAB2, POLR2B, SF3B5, ATP6V0C, PCBP2, NEDD1, POLD3, POLR2C, KARS1, SNRPE, DONSON, CHMP2A, MED30, SARS1, PSMB5,
INTS9, CWC22, PUF60, SUPT6H, PRPF31, BCL2L1, RRM1, TBC1D3C, SF3A1, BUD31, MTBP, DHX8, DNAJC17, PLK1, RUVBL1, GPN1, POLR2I, NUS1, SAP30BP, RNPC3, ARCN1, SNRPG, SNRPB, CHAF1B, SYS1,
PRIM1, DHDDS, UBL5, PRPF19, GTF2B, PDRG1, SF1, PHF5A, EIF2S1, SUPT5H, COPZ1, ORC6, CDT1, POLE2, EIF5, NUDT21, EIF3A, SRP54, WDR82, CHMP4B, UBC, ISCU, SLC39A7, PSMA7, CDC16,
GPN3, CDC7, ATP6V1F, RPS11, SEC61A1, ANAPC2, ECD, TBC1D3H, CIAO3, WBP11, PSMC3, PRPF6, PSMD6, SPC24, CHD4, SF3B4, GPN2, TARS1, RPAP1, HNRNPC, CNOT3, U2AF2, PSMC6, KRAS, INTS3,
TUBGCP2, CDC5L, USP5, UBR4, CDC23, CDC20, CKAP5, ATP2A2, KIF11, SF3B1, FAU, TNPO3, ATP6V0B, NUTF2, PSMD13, NSF, PSMC5, DDB1, ALG11, PSMA4, POLR3H, EIF4A3, ALDOA, PAFAH1B1, RPL12,
SNW1, NUP205, SNRPD2, PFDN2, PCF11, PSMD3, POLR1C, CENPW, POLR3B, CLTC, NUF2, EIF3B, CDC123, DDX41, PSMD11, IK, PSMC1, TIMELESS, RPS29, DBR1, SFPQ, TRAPPC8, NUP93, RAE1, YARS1,
LTO1, LUC7L3, CHAF1A, SLU7, ESPL1, HSPA9, PRELID1, TOP2A, KIF18A, POLR2D, GINS3, ABCE1, U2AF1, RABGGTB, NCBP2, ANAPC4, WDR43, DHX37, SMG1, MVK, TICRR, HAUS5, LRR1, CTCF, TXNL4A,
RPAIN, RPS15A, ANAPC1, CHMP5, YPEL5, CDK1, PSMD4, CCT4, UBTF, EIF3CL, SLC7A6OS, RBM39, BCAR1, POLR2K, ERH, RBM25, XPO1, HAUS1, PRPF38A, ISY1, MMS22L, BRF2, SCFD1, SDE2, SMC2,
FERMT2, MCM7, SBNO1, GBF1, PSMB2, PRKRA, SRSF7, TUBB, RFC3, BUD23, RPL27, BORA, PTPN23, YKT6, HMGCS1, MCM2, ELOB, PSMD1, TUT1, NAPA, RPS3, TANGO6, CLNS1A, NUP133, EFTUD2,
SNU13, SNAPC3, CIAPIN1, DPAGT1, EIF3G, TRAPPC3, RPA2, PABPN1, SNAPC2, YJU2, RPS16, DYNC1H1, PSMD12, CCT2, TRMT112, SNAPC1, CENPN, CRNKL1, MASTL, CRKL, DTL, NFS1, MTREX, NAA50, PSMD2,
EIF1AD, TLN1, NACA, DUT, RAC1, RUVBL2, SRSF11, SENP6, EIF3E, CFAP298, NCBP1, TAF6, RPS24, POLR3K, ITGAV, INTS1, CDK2, DAD1, ZNHIT2, PMPCB, SUPT16H, GGPS1, HYOU1, UBAP1, COPE,
RPS12, SMG6, RPS25, NDC80, RPS13, INTS7, DNAJC9, PPP1R10, RPS17, TSR1, NARS1, KAT8, SON, NUP43, CRCP, RPS9, DYNLRB1, RPS19, DDX47, CDC6, ALG2, FARSB, TPX2, ZNF207, VPS41,
ATP6V1E1, DDX49, GEMIN5, UFD1, EIF4A1, SF3A3, STX5, RPS18, NCAPG2, AURKA, RPL23, AQR, SBDS, RABGGTA, GTF2E2, POLA2, TCP1, RPS6, RPL5, MCM3AP, USP8, CDK7, MED17, TBCB, SAP18,
PFDN6, INTS4, RPL37, ZMAT2, GINS4, CDCA5, TMED7, MED22, EEF1A1, KANSL3, MED8, TRAPPC11, SGO1, PRPF3, NUP85, INTS5, RPS27A, PMF1, NXF1, ANAPC5, CFLAR, KCMF1, CDCA8, UTP15, SOD1,
CENPK, ZPR1, RPL24, BANF1, VPS28, WDR75, SYF2, MYC, SMN2, ECT2, NCAPG, ZBTB11, PAF1, ATP1A1, LSM8, GUK1, ACSL3, POLR1A, WDR7, KIN, BUB3, SNRNP70, VMP1, CSE1L, NIP7,
RPL4, RPL37A, MED4, FCF1, PMPCA, CPSF1, SSRP1, TSG101, CCT8, HAUS6, SEM1, SMG5, RAD21, CUL1, RFC2, INTS6, CACTIN, HDAC3, ZNF830, CIAO1, RPN1, PSMB7, NPAT, RPL8, SNRNP25,
CDC73, BANP, SART3, SMC4, MAD2L2, ZNF407, EIF2B3, CIAO2B, TRAPPC4, H3C15, PRPF38B, CSNK2B, DHX15, RNMT, OSGEP, RACK1, CDC42, ST20-MTHFS, PREB, SMARCB1, CLP1, AHCTF1, ARGLU1, PPP1R15B, POLR3F,
DNM2, BCLAF1, AURKB, POLR2G, POLR2F, RNPS1, HSPA5, EIF3I, RPA3, SSU72, NRDE2, TAF7, PSTK, MED26, RPL18, LSM7, MFAP1, NFYB, XRCC6, ESS2, SNRPD3, SART1, DDX11, TINF2, RBM14,
PAXBP1, TPR, MTOR, PFN1, GPX4, DYNC1I2, UTP20, TBCC, SNAPC5, RPL14, TUBGCP3, GOSR2, HSPE1, QARS1, NOP56, ACTL6A, RPS8, SRP19, HARS1, RSL24D1, VIRMA, USP36, SRF, PHB1, RPLP0,
SNF8, GRPEL1, SEC61G, EIF3D, NOL10, YARS2, DDX10, WDR26, UPF1, RRN3, HMGCR, PRPF40A, NCAPD3, WARS1, HIRA, POLD1, RACGAP1, PRPF4, RPL9, EIF3M, PPP2CA, NDOR1, SF3A2, UBA2, TAF1C,
UBE2N, PDCD2, SPC25, CPSF6, BIRC5, ARL2, CENPT, POLR2H, SNRNP35, MIS18BP1, ARMC7, RPL19, ELAC2, FMC1-LUC7L2, PPP2R1A, PSMB1, ELL, PSMC2, NUP214, CCT5, ACTR2, PDCD11, RPLP2, SETD1A, SNIP1,
RNF4, ELMO2, LYRM4, FBXO5, DDX23, PPP1R2, ATP6V1C1, UTP4, TRAPPC1, ELP3, CPSF2, RPS14, MAK16, SIN3A, RHOA, MEPCE, SF3B2, DCTN6, MAT2A, RPP21, USPL1, IARS1, SRSF10, PI4KA, FBL,
TIPARP, URI1, INTS8, RCC1, METTL16, RPS23, VARS1, RPS2, BMS1, PELP1, CNIH4, YRDC, SUPV3L1, ILF3, POLR3E, NCAPD2, SRP72, TTC1, RPS28, EIF2B2, DDX56, PTK2, GSPT1, NSA2, THOC7,
CENATAC, VPS33A, NUP88, PRC1, IFITM3, RPL11, NOP2, RPL10A, THAP1, KIF23, BYSL, MARS1, SMNDC1, WDR70, TONSL, PPWD1, COPS6, SNRPC, TRNT1, CTR9, TAF5, DCTN5, TTC27, NUP62, RRS1,
GTF2E1, ACTR6, TERF2, RPL3, XRN2, MAGOH, NRF1, TMEM258, NVL, FOXD4, BRF1, DDX19A, RBBP8, HSPD1, PLRG1, MIS18A, RPS21, TFIP11, TICAM2, UBE2I, CARS1, ITGB5, FAM25G, GAPDH, NUP98,
INTS2, NEDD8, PLA2G10, ELP5, NUP153, TRIAP1, XPO5, TOMM22, SOCS3, LSM6, ANKRD20A2P, CTDP1, URB1, RANBP2, DMAP1, PWP2, NOB1, TGS1, PRELID3B, SRCAP, RPL32, RAB7A, RPAP2, SAE1, RAD51,
DDX6, MRPL21, PRMT1, RPP40, THOC1, RBM48, SRSF1, ZBTB35, RRP12, HAUS3, GRB2, RPL27A, ALG14, PCBP1, ARFRP1, OR4F4, STX18, NOL6, CCNK, KRI1, SMC3, SPOUT1, RPL31, ELP6, ATP6V1G1,
ANAPC13, NIFK, PAM16, UBE2H, WDR73, WTAP, DARS1, MCM4, LONP1, RPS15, SPTLC1, SMARCE1, DTYMK, RPL7, YAE1, BDP1, SEC13, MRGBP, GALP, TOMM20, H2BC11, U2SURP, RNF168, SF3B6, DDX27,
RPSA, RPS5, SRBD1, PSMC4, POLR1F, TMED2, UPF2, PHB2, NUDC, CFDP1, TOMM40, WNK1, KTI12, LRRC37A3, BUB1B, TXN, WDHD1, CMTR1, RPL17, PSMD8, EPRS1, RPS3A, SRP68, EP400, WDR3,
EIF2B5, TSEN54, NAA15, POLR3D, DBF4, FAM86B1, IPO13, RPL7A, DDX55, NFYC, UQCRH, BRIX1, ROMO1, RPL6, RMP64, SPCS3, SKA3, RPL41, EXOSC6, POP5, IFITM2, EIF4E, NRBP1, CDC26, RPN2,
NOP58, SACM1L, VPS13D, SPDL1, CHERP, EIF3H, TOPBP1, WDR5, PYROXD1, NOP14, MDN1, PSMG4, PPIL4, PPA1, GTF2F2, SNRNP27, WDR55, RTF2, PPP1R11, VPS35, NUP155, DDX42, MBTPS1, NHLRC2, NOP9,
TSPYL5, MAEA, SUMO2, RSRC2, TEAD1, RCL1, NOC3L, TIMM44, PPP1R12A, SEH1L, ATP6V1H, NUBP1, PPP1R8, SYMPK, PPP6C, ICE1, RIOK2, AGAP6, DHX16, GNL2, ACIN1, CCNH, GTF2A2, CCT6A, CLSPN,
KRR1, COG3, NPLOC4, CTDNEP1, MOG, ORC1, NMD3, HEATR1, DCLRE1B, LSM5, MMS19, TERF1, EIF4B, VHL, RPL34, VMA12, YBX1, WDR46, YEATS2, KRABD5, RGPD6, SINHCAF, NMT1, MED6, EXOSC8,
MCM5, SRRT, CEP192, ZC3H18, CDK11A, SKP1, WDR77, NDE1, DHX33, ZNF468, RBM42, CSNK1A1, ANAPC10, CAPZB, TARDBP, PIK3C3, UBE2M, FAM133B, LCE1C, INTS13, GLE1, CSTF1, AFG3L2, IMP4, LSG1,
NELFB, PELO, MSTO1, HGS, SPCS2, KANSL2, NAT10, HECTD1, CHMP3, ALYREF, ALG1, DDX18, DHX9, NUP107, NUP160, GTF3A, POLD2, POLR1E, IMP3, UFM1, ABCF1, SEPSECS, NOP10, GTPBP4, YEATS4,
RPL35, DNTTIP2, CDC40, GTF2H4, NELFA, HSP90B1, H2BC13, CDK9, CCND1, CCDC174, COPS3, RRP7A, ZNF559, PPP1R7, NLE1, EEFSEC, TUBGCP5, DR1, TRAIP, HAMP, TFDP1, JAZF1, FZR1, SKP2, HSD17B12,
ATP6V0D1, NDC1, ZC3H8, IPO11, DDX54, UTP3, URM1, PSMG3, THOC5, RANGAP1, POTEG, DERL2, PABPC1, CHCHD1, HLA-C, NOC4L, SRP14, STAT5A, PTPA, ARPC3, INCENP, INS, ZMAT5, AIRIM, RNF14,
EXOC5, EBNA1BP2, NCAPH2, MPHOSPH10, RTCB, ATP6V1D, POLR1B, GTF2A1, MED28, RPTOR, NUP54, RPL23A, RPL15, OSTC, NPM1, NDUFAB1, RAD51D, HAUS8, PPP1CA, MRPS35, EDC4, CDC25B, DSN1, GLRX3, GTF3C2,
EIF2B1, LSM3, EXOSC10, RFC1, HNRNPCL1, RFT1, TIMM23, RPAP3, MRPS16, RINT1, ZNG1C, BIRC6, TUBG1, DDX19B, KLC2, MRPL4, RSL1D1, BRAT1, ELP1, INTS12, DLG5, DENR, RBAK-RBAKDN, ACTR3, TIMM10,
ACTR10, EXOSC4, RBMXL1, TOP3A, CNOT9, SDHD, EMC7, ZBTB7A, ILF2, AQP7, WDR24, CHTF8, HNRNPM, MCM6, CNOT2, NUCB1, PYM1, ZNF574, 729574, SPTSSA, EIF4G2, EIF2S2, LSM4, TBL3, RPL13,
MOCS3, NUP35, LARS1, THAP11, TUBB8, NCKAP1, GSDMA, ILK, WDR25, ABHD11, SEC62, GARS1, EXOSC9, CEP131, AAMP, WDR74, TRAPPC5, WASHC3, SUGP1, CTNNBL1, MRPL33, PPARGC1B, ZBTB17, NOP16, SFSWAP,
CCNB1, ARGFX, AKIRIN2, C19orf25, FGF10, WDR18, COPS8, BET1, GGTLC2, LPA, ARIH1, NSMCE3, ATRN, DCTN4, RPL36AL, LST1, RPL38, TMEM127, PPIE, UTP11, IPO9, DDX24, RPL7L1, PKMYT1, DNM1L,
OR5K2, SEC16A, OR4K1, FARSA, NUCLEOLIN, PC, VPS18, PDAP1, RBM19, GEMIN4, TAMM41, KATNB1, DDX51, XYLT2, H2AZ1, EWSR1, DNAJC8, TOP1, ACTR8, OR11H1, ZNF816-ZNF321P, SRFBP1, MCMBP, TTK, TMA16,
PCID2, DDX59, PABIR1, USP39, ZZZ3, SNRNP48, EXOSC5, AAAS, DCTN2, VMA22, SLC39A5, DHPS, TBCE, LINC03124, HCRTR1, PGS1, EIF2B4, COPS5, HAUS4, HINFP, TAF8, TRRAP, ATF4, NUDT4, EXOSC2,
THOC3, TIPIN, VPS37A, TACC3, MRPL18, ESF1, IPO7, XRCC3, NOL9, NBPF3, TADA2A, ZSCAN20, EPOP, KRTAP4-2, HNRNPU, MRPL27, TBCD, NHP2, TSFM, METTL14, ZMYND8, PPIL1, CDC37, MRTO4, ASF1A,
MED29, MARCKS, SNUPN, SNAPC4, NDUFS5, UTP18, EEF1B2, PAK1IP1, RFC5, ZNG1B, PES1, ATL2, MTRNR2L8, SRSF6, MAPRE1, ZNF254, FNTA, CENPC, NOTCH2NLA, MED18, SPATA31A6, AGAP5, RPS7, EXOC7, DPF2,
RPP14, CRLS1, UBE2D3, DPM2, TEN1, RTF1, WWTR1, AFG2B, CRIPTO, LETM1, ANKRD11, EXOC3, TMSB10, RIOK1, FIP1L1, RPL36, DDX21, SCAP, PTPN11, ZNF492, ARL4D, GSTT2B, PPAN, H2BC6, NDUFB4,
COX6C, PNKP, H3C13, ERVW-1, SYNPO2L, RPS27, RMND5A, BUD13, EIF4EBP1, CTU2, SLC35B1, RSAD1, KANSL1, EEF2KMT, EFL1, PCYT1A, CEP43, RUMY2, IARS2, EIF5A, NUDCD3, ERCC2, MLST8, TUBA1C, SETDB1,
HSPE1-MOB4, RPL29, AP2M1, ZNF236, CCDC59, CNOT1, STON1-GTF2A1L, EEF1G, SRRM1, DICER1, TAF2, CHCHD4, WDR83OS, HYPK, MED7, ZNHIT3, GGNBP2, PPIL2, RBM17, PHAX, USP10, MRPS34, GTF2H1, UBALD1, DHODH,
SSBP3, RBBP4, RPF1, MRPS27, CHEK1, LTV1, KRT8, DPH3, GJA3, SYT15, HS6ST1, EXOC1, CDIPT, RPL26, VPS4B, YJU2B, CEBPZ, CYB5R4, GTF3C1, BARD1, RPL18A, EIF3F, WDR12, CLDND1, FNBP4,
RAB4A, SHQ1, CENPH, IFT70A, NCAPH, PLK4, APC, SUGT1, VCL, PIK3CA, RPP30, CHMP1A, DROSHA, PEDS1-UBE2V1, ELOC, LRRC37B, NOM1, MRPL45, RRP15, NAGLU, STRAP, ARF4, CUL7, KRTAP5-7, RPF2,
ATMIN, PI4KB, EXOC4, DHX36, GFER, GMPPB, PNPT1, SEC63, PPA2, SETD2, FRG2, RPLP1, EXOSC3, DPPA2, TREML2, CNTNAP1, SEPHS2, EXOC8, PRRC2A, PGAM1, TUBGCP4, RBM28, PPP4R2, TRA2B, RPRD1B,
MNAT1, EIF1, CCNL1, MYO1H, VRK1, SNRPB2, STRIP1, UBE4B, MGAT1, DDX20, TSSK3, ACTR1A, SCD, EPN3, TTF2, NBAS, CCT7, TUBGCP6, PPP1CB, TMED8, BRD4, INTS15, MED10, UBIAD1, ZPBP2,
KAT5, SRRM2, CCDC86, TTI1, EIF4G1, PSME1, LINC02875, TNS2, PNN, NPIPA1, FGFR1OP2, C19orf53, ZNF174, CMPK1, CHLSN, VPS29, KRT10, POLR3C, DDX46, TMED9, SUDS3, RFC4, RBBP6, NAE1, TSEN2,
HMGN2, GPR17, FNTB, PTRH1, PDE4DIP, TCERG1, ABCG1, SKA1, CYLD, KLF7, SMC6, GEMIN6, FPGT-TNNI3K, LAMTOR4, COG8, OLFML3, MARS2, ZC3H13, ALG1L1P, SP2, PNISR, ELOVL1, MST1, OLIG1, PCDHA4,
RAD9A, TCOF1, DHFR, MINDY2, C3orf38, CNP, RAD54L, CINP, SRP9, RPL30, USP19, HNRNPR, DCTN3, MRPL12, SERF2, SLC39A10, RAP1A, REV3L, TRMT61B, TM9SF2, TMEM41B, RSU1, KRT6A, WSCD2, LENG8,
CBLN1, USP7, MOK, NOLC1, DNAJA3, FGFR1, EGLN1, PFDN4, PDS5B, RNF40, ZFC3H1, ZNF217, EXOC2, USF2, UBA5, E4F1, KDM2A, VPS39, PKN2, OR1D2, ARHGEF7, SLC71A1, ZFP90, HNRNPH1, COG6,
TTI2, TFAM, PSMG1, PLEKHN1, PPP4C, XPOT, WASHC5, RPE, SIGLEC14, GPAT2, TIGD1, MRPL53, ARMC6, RPL28, MRPS21, SEC61B, KPNA6, ITGB7, COG4, CD2BP2, ARPC4, NASP, POLQ, ANKRD36, KLHL11,
MVD, FBLIM1, PRMT5, LOC7795, CALCB, POP1, SLBP, ORC3, CSTF3, CRK, AHCY, NDUFA2, NUBP2, LENG1, GABPA, FEN1, MED21, ZRANB2, GOLGA6L1, TVP23C, MZT1, FBN3, TTC4, HOXB9, TMEM240,
PPY, POT1, ZGRF1, BDH2, PSENEN, ZNHIT6, MYBL2, RHEB, KDM1A, POLR1H, SPRTN, PWP1, POGZ, TNNT2, CACNB3, INTS14, WSB2, RFFL, CEP85, OR1E2, PTTG1, PDCL, RITA1, MED31, HAO2,
RASSF4, CYFIP1, MACIR, DERL1, SDHAF1, RAD17, GNB1L, IL34, KRTAP2-4, TRMT5, ZC3H4, GPHRA, E2F3, NFKBIE, RPL22L1, SNAP23, HNRNPL, GMPS, KIF2C, YWHAZ, PRKCZ, GOLGA8K, IMPDH1, SLC25A10, FAM120A2P,
ADRM1, P3H4, SARNP, CPSF3, NDUFA5, REV1, MYL9, XRCC1, RNF20, H2BC4, H3-3A, STK11, NOS1AP, ATP5MF, UROD, ANAPC15, OGFOD1, H2AC8, AIP, NDUFA11, PPME1, PDGFRA
